# LJP009 HA1E 24H-PD-0325901-3.33

Organism: Homo sapiens
Source: Enrichr library LINCS L1000 Chem Pert
Set type: genes differentially expressed after treatment with a drug or compound
Resource: https://clue.io/

Up-regulated or higher (43):
- H1-0 (H1.0 linker histone)
- G0S2 (G0/G1 switch 2)
- JCHAIN (joining chain of multimeric IgA and IgM)
- DEFB1 (defensin beta 1)
- IGKV4-1 (immunoglobulin kappa variable 4-1)
- POU2AF1 (POU class 2 homeobox associating factor 1)
- CYP1B1 (cytochrome P450 family 1 subfamily B member 1)
- IGL (immunoglobulin lambda locus)
- TNNC1 (troponin C1, slow skeletal and cardiac type)
- IGKC (immunoglobulin kappa constant)
- AMFR (autocrine motility factor receptor)
- IGKV1-5 (immunoglobulin kappa variable 1-5)
- SLPI (secretory leukocyte peptidase inhibitor)
- COQ8A (coenzyme Q8A)
- MYH10 (myosin heavy chain 10)
- MZB1 (marginal zone B and B1 cell specific protein)
- RPS11 (ribosomal protein S11)
- HP (haptoglobin)
- APOBEC3B (apolipoprotein B mRNA editing enzyme catalytic subunit 3B)
- DUSP1 (dual specificity phosphatase 1)
- HERPUD1 (homocysteine inducible ER protein with ubiquitin like domain 1)
- PGGHG (protein-glucosylgalactosylhydroxylysine glucosidase)
- FBXO11 (F-box protein 11)
- GSTP1 (glutathione S-transferase pi 1)
- BAMBI (BMP and activin membrane bound inhibitor)
- UCHL1 (ubiquitin C-terminal hydrolase L1)
- RAB11FIP1 (RAB11 family interacting protein 1)
- MATN2 (matrilin 2)
- SPP1 (secreted phosphoprotein 1)
- DSP (desmoplakin)
- PAX8 (paired box 8)
- ALDH2 (aldehyde dehydrogenase 2 family member)
- IL1R2 (interleukin 1 receptor type 2)
- C6orf62 (chromosome 6 open reading frame 62)
- EPCAM (epithelial cell adhesion molecule)
- TTN (titin)
- FGB (fibrinogen beta chain)
- IGLV2-23 (immunoglobulin lambda variable 2-23)
- MECOM (MDS1 and EVI1 complex locus)
- IGHM (immunoglobulin heavy constant mu)
- NNMT (nicotinamide N-methyltransferase)
- SIRT3 (sirtuin 3)
- FGG (fibrinogen gamma chain)

Down-regulated or lower (28):
- CHGB (chromogranin B)
- MAN1C1 (mannosidase alpha class 1C member 1)
- ZNF91 (zinc finger protein 91)
- ANXA1 (annexin A1)
- TFRC (transferrin receptor)
- DPYD (dihydropyrimidine dehydrogenase)
- TXNDC9 (thioredoxin domain containing 9)
- FABP7 (fatty acid binding protein 7)
- DNAJB6 (DnaJ heat shock protein family (Hsp40) member B6)
- PDGFC (platelet derived growth factor C)
- CXADR (CXADR cell adhesion molecule)
- NT5E (5'-nucleotidase ecto)
- SMPDL3A (sphingomyelin phosphodiesterase acid like 3A)
- GALC (galactosylceramidase)
- CYTL1 (cytokine like 1)
- ADORA2B (adenosine A2b receptor)
- TSPAN4 (tetraspanin 4)
- HNMT (histamine N-methyltransferase)
- KRT23 (keratin 23)
- FLRT2 (fibronectin leucine rich transmembrane protein 2)
- CD44 (CD44 molecule (IN blood group))
- XIST (X inactive specific transcript)
- TRIM2 (tripartite motif containing 2)
- PHLDA1 (pleckstrin homology like domain family A member 1)
- AOX1 (aldehyde oxidase 1)
- ENC1 (ectodermal-neural cortex 1)
- CLEC2B (C-type lectin domain family 2 member B)
- AHR (aryl hydrocarbon receptor)
